Organism: Homo sapiens
Source: PTMsigDB
Category: sites that change under a drug in P100 assays

Proteins with sites that go up (104):
- A9Z1X7: S560 up
- ABI1 (abl interactor 1): S323 up; S183 up
- ABL1 (ABL proto-oncogene 1, non-receptor tyrosine kinase): S718 up
- AHNAK (AHNAK nucleoprotein): S210 up; S2580 up
- AJM1 (apical junction component 1 homolog): S109 up
- ALS2 (alsin Rho guanine nucleotide exchange factor ALS2): S1335 up
- ANP32A (acidic nuclear phosphoprotein 32 family member A): S17 up
- ARHGAP35 (Rho GTPase activating protein 35): S589 up
- ARHGEF12 (Rho guanine nucleotide exchange factor 12): T736 up
- ATAD2 (ATPase family AAA domain containing 2): S41 up
- BAD (BCL2 associated agonist of cell death): S99 up
- BAZ1A (bromodomain adjacent to zinc finger domain 1A): S1339 up
- CAMKK2 (calcium/calmodulin dependent protein kinase kinase 2): S511 up
- CBX3 (chromobox 3): S176 up
- CCNYL1 (cyclin Y like 1): S95 up
- CDK11B (cyclin dependent kinase 11B): S713 up
- CEP131 (centrosomal protein 131): S78 up
- CEP170 (centrosomal protein 170): S359 up
- CFL1 (cofilin 1): S3 up
- CHEK2 (checkpoint kinase 2): S260 up
- CNOT12 (CCR4-NOT transcription complex subunit 12): S672 up
- CPEB2 (cytoplasmic polyadenylation element binding protein 2): S89 up
- CPSF1 (cleavage and polyadenylation specific factor 1): S766 up
- CRTC2 (CREB regulated transcription coactivator 2): S613 up
- CRYBG1 (crystallin beta-gamma domain containing 1): S329 up
- DDX46 (DEAD-box helicase 46): S804 up
- DENND5A (DENN domain containing 5A): S193 up
- DNPH1 (2'-deoxynucleoside 5'-phosphate N-hydrolase 1): S12 up
- EEF2 (eukaryotic translation elongation factor 2): S502 up
- EGFR (epidermal growth factor receptor): S991 up
- EIF5 (eukaryotic translation initiation factor 5): S10 up
- ELL (elongation factor for RNA polymerase II): T180 up
- ERC1 (ELKS/RAB6-interacting/CAST family member 1): S21 up
- GFPT1 (glutamine--fructose-6-phosphate transaminase 1): S261 up
- H1-10 (H1.10 linker histone): S31 up
- H1-3 (H1.3 linker histone, cluster member): T147 up
- HMGN5 (high mobility group nucleosome binding domain 5): T31 up
- HNRNPU (heterogeneous nuclear ribonucleoprotein U): S26 up
- HUWE1 (HECT, UBA and WWE domain containing E3 ubiquitin protein ligase 1): S1084 up
- ID2 (inhibitor of DNA binding 2): S14 up
- JPT2 (Jupiter microtubule associated homolog 2): S69 up
- KTI12 (KTI12 chromatin associated homolog): S200 up
- LARP1 (La ribonucleoprotein 1, translational regulator): T785 up; S165 up
- LIMD1 (LIM domain containing 1): S277 up
- LMNB1 (lamin B1): T20 up
- LRRC41 (leucine rich repeat containing 41): T327 up
- LRRFIP1 (LRR binding FLII interacting protein 1): S581 up
- MACF1 (microtubule actin crosslinking factor 1): S5808 up
- MAP4 (microtubule associated protein 4): S806 up
- MAPK14 (mitogen-activated protein kinase 14): S2 up
- MAPRE1 (microtubule associated protein RP/EB family member 1): S155 up
- MATR3 (matrin 3): S188 up
- MCM3 (minichromosome maintenance complex component 3): S728 up
- MCM6 (minichromosome maintenance complex component 6): S13 up
- METTL14 (methyltransferase 14, N6-adenosine-methyltransferase non-catalytic subunit): S399 up
- MOB1A (MOB kinase activator 1A): S38 up
- MOB1B (MOB kinase activator 1B): S38 up
- MTDH (metadherin): S298 up
- MTSS2 (MTSS I-BAR domain containing 2): S274 up
- NBN (nibrin): T60 up
- NCOA5 (nuclear receptor coactivator 5): S126 up
- NKTR (natural killer cell triggering receptor): S379 up
- NUMA1 (nuclear mitotic apparatus protein 1): S1225 up
- PABIR2 (PABIR family member 2): S50 up
- PAPOLG (poly(A) polymerase gamma): S708 up
- PCNT (pericentrin): S1653 up
- PDHA1 (pyruvate dehydrogenase E1 subunit alpha 1): S293 up
- PHC3 (polyhomeotic homolog 3): S842 up
- PHLDB1 (pleckstrin homology like domain family B member 1): S563 up
- PHRF1 (PHD and ring finger domains 1): S814 up
- PLEC (plectin): S4386 up
- PLIN3 (perilipin 3): S31 up
- PPP1R12A (protein phosphatase 1 regulatory subunit 12A): S995 up
- PSMD1 (proteasome 26S subunit, non-ATPase 1): T311 up
- PSMD11 (proteasome 26S subunit, non-ATPase 11): S14 up
- PUM1 (pumilio RNA binding family member 1): S209 up
- RANBP2 (RAN binding protein 2): S1509 up
- RAP1GAP (RAP1 GTPase activating protein): S484 up
- RAPH1 (Ras association (RalGDS/AF-6) and pleckstrin homology domains 1): S571 up
- RIPK1 (receptor interacting serine/threonine kinase 1): S320 up
- RNF25 (ring finger protein 25): S450 up
- ROCK2 (Rho associated coiled-coil containing protein kinase 2): S1361 up
- RPLP1 (ribosomal protein lateral stalk subunit P1): S104 up
- RTKN (rhotekin): S106 up
- SALL2 (spalt like transcription factor 2): S684 up
- SGO1 (shugoshin 1): S468 up
- SH3GL1 (SH3 domain containing GRB2 like 1, endophilin A2): S288 up
- SIK2 (salt inducible kinase 2): S587 up
- SIN3A (SIN3 transcription regulator family member A): S860 up
- SLAIN2 (SLAIN family member 2): S366 up
- SNUPN (snurportin 1): S350 up
- SSB (small RNA binding exonuclease protection factor La): S94 up
- TAGLN2 (transgelin 2): S163 up
- TNS1 (tensin 1): S764 up
- TRAFD1 (TRAF-type zinc finger domain containing 1): S470 up
- TRIM28 (tripartite motif containing 28): S473 up
- TRIO (trio Rho guanine nucleotide exchange factor): S2631 up
- TTC28 (tetratricopeptide repeat domain 28): S2224 up
- UGDH (UDP-glucose 6-dehydrogenase): S476 up
- UNC13D (unc-13 homolog D): S150 up
- WBP11 (WW domain binding protein 11): S600 up
- ZC3H11A (zinc finger CCCH-type containing 11A): S290 up
- ZFP36 (ZFP36 zinc finger CCCH-type): S186 up
- ZNF609 (zinc finger protein 609): S413 up

Proteins with sites that go down (84):
- ABCF1 (ATP binding cassette subfamily F member 1): S166 down
- ADD1 (adducin 1): T724 down; S465 down
- AKAP12 (A-kinase anchoring protein 12): S514 down
- ASAP3 (ArfGAP with SH3 domain, ankyrin repeat and PH domain 3): S862 down
- CCDC86 (coiled-coil domain containing 86): T3 down
- CDC25C (cell division cycle 25C): S216 down
- CFL2 (cofilin 2): S3 down
- CSPP1 (centrosome and spindle pole associated protein 1): S459 down
- DAP (death associated protein): S3 down
- DCAF1 (DDB1 and CUL4 associated factor 1): S255 down
- DDX21 (DExD-box helicase 21): S71 down
- E2F8 (E2F transcription factor 8): S71 down
- FAM76B (family with sequence similarity 76 member B): T215 down
- H1-0 (H1.0 linker histone): T153 down
- HMGA1 (high mobility group AT-hook 1): T53 down
- HMGXB4 (HMG-box containing 4): S497 down
- IRF2BPL (interferon regulatory factor 2 binding protein like): S659 down
- LASP1 (LIM and SH3 protein 1): T104 down
- LRCH3 (leucine rich repeats and calponin homology domain containing 3): S419 down
- MECP2 (methyl-CpG binding protein 2): S216 down
- MKI67 (marker of proliferation Ki-67): S1207 down
- MLF2 (myeloid leukemia factor 2): S238 down
- MTA1 (metastasis associated 1): S576 down
- NOL7 (nucleolar protein 7): S133 down
- NOLC1 (nucleolar and coiled-body phosphoprotein 1): S538 down
- NPHP4 (nephrocystin 4): S142 down
- NUCLEOLIN (nucleolin multifunctional protein): T121 down
- NUP153 (nucleoporin 153): S529 down
- NUSAP1 (nucleolar and spindle associated protein 1): T182 down
- PAK4 (p21 (RAC1) activated kinase 4): S181 down
- PALM (paralemmin): T145 down
- PHF8 (PHD finger protein 8): S880 down
- PJA1 (praja ring finger ubiquitin ligase 1): S70 down
- RBL1 (RB transcriptional corepressor like 1): T385 down
- RBMX (RNA binding motif protein X-linked): S284 down
- RSF1 (remodeling and spacing factor 1): S397 down
- RSL1D1 (ribosomal L1 domain containing 1): T476 down
- SH3BP4 (SH3 domain binding protein 4): S246 down
- SMARCA4 (SWI/SNF related BAF chromatin remodeling complex subunit ATPase 4): S1417 down
- SMG7 (SMG7 nonsense mediated mRNA decay factor): S781 down
- SRRM1 (serine and arginine repetitive matrix 1): S450 down
- SRRM2 (serine/arginine repetitive matrix 2): S1694 down; T2599 down; S783 down
- TCOF1 (treacle ribosome biogenesis factor 1): S1378 down
- TMPO (thymopoietin): S351 down
- TTN (titin): S33614 down
- U2AF2 (U2 small nuclear RNA auxiliary factor 2): S2 down
- UBAP2L (ubiquitin associated protein 2 like): S416 down
- WASHC2A (WASH complex subunit 2A): S498 down
- ZFP28 (ZFP28 zinc finger protein): T668 down
- ZNF121 (zinc finger protein 121): T167 down
- ZNF124 (zinc finger protein 124): T201 down
- ZNF136 (zinc finger protein 136): T303 down
- ZNF14 (zinc finger protein 14): T246 down
- ZNF20 (zinc finger protein 20): T306 down
- ZNF248 (zinc finger protein 248): T431 down
- ZNF25 (zinc finger protein 25): T253 down
- ZNF266 (zinc finger protein 266): T515 down
- ZNF382 (zinc finger protein 382): T515 down
- ZNF426 (zinc finger protein 426): T303 down
- ZNF433 (zinc finger protein 433): T277 down
- ZNF44 (zinc finger protein 44): T268 down
- ZNF440 (zinc finger protein 440): T391 down
- ZNF441 (zinc finger protein 441): T331 down
- ZNF490 (zinc finger protein 490): T301 down
- ZNF543 (zinc finger protein 543): T446 down
- ZNF546 (zinc finger protein 546): T464 down
- ZNF559 (zinc finger protein 559): T348 down
- ZNF564 (zinc finger protein 564): T360 down
- ZNF57 (zinc finger protein 57): T303 down
- ZNF571 (zinc finger protein 571): T553 down
- ZNF573 (zinc finger protein 573): T409 down
- ZNF625 (zinc finger protein 625): T148 down
- ZNF670 (zinc finger protein 670): T360 down
- ZNF699 (zinc finger protein 699): T526 down
- ZNF763 (zinc finger protein 763): T223 down
- ZNF77 (zinc finger protein 77): T263 down
- ZNF778 (zinc finger protein 778): T444 down
- ZNF799 (zinc finger protein 799): T220 down
- ZNF823 (zinc finger protein 823): T215 down
- ZNF844 (zinc finger protein 844): T248 down
- ZNF846 (zinc finger protein 846): T389 down
- ZNF852 (zinc finger protein 852): T266 down
- ZNF878 (zinc finger protein 878): T138 down
- ZNF891 (zinc finger protein 891): T483 down

Proteins with sites that go both ways (3):
- SEPTIN7 (septin 7): T332 up; T426 down
- NOP56 (NOP56 ribonucleoprotein): S570 down; S563 up
- ADD3 (adducin 3): T481 up; T691 down

Signature: KN-62
